Gene list: CPC008 MCF7 24H-ncgc00186101-01-10.0
Species: Homo sapiens
Database: Enrichr library LINCS L1000 Chem Pert
Set type: genes differentially expressed after treatment with a drug or compound
Resource: https://clue.io/

Up-regulated or higher (96):
CCDC144A CSK PRPF18 TCP11L1 CA3 ADCYAP1 RBMS1 NR4A1 WFDC8 ITIH3 APEH ITGB1 ITGA5 ABCC5 CLTB HSPA1L SERPINA6 HTR3A ASAP2 TBC1D1 ITGBL1 ASMTL MARS1 APOE HAVCR1
EIF4E LILRB3 PSMA7 XRCC6 IFNGR1 WASHC3 DR1 ALDH1A3 CDC42EP4 HNRNPA3 NPHP4 MRPL15 MBNL1 ATXN2L DAPK1 NFIB ITIH4 LINC01565 APOBEC3A PTPRO ATRAID SNHG20 AASS ACAA2 ANGEL2
KCNJ12 NPAS2 CPD TDRD3 IL12A TM9SF3 ALG12 IL16 CEP76 PPP2R5B ATP6V0E1 HBB ART3 LEPR NPRL3 DTNA PARM1 CLU RPAP1 JMJD7 UBR7 AMDHD2 HNRNPM IMPG1 TAF6
CYP1A2 LDHA KDM4A RASA1 ISYNA1 KRTAP1-1 MVB12B TAPBPL ADA ST8SIA3 PRG4 CLN8 ANKRA2 KRT4 WSB1 MLX KIAA0509 NYX KNG1 SQLE ARHGEF10

Down-regulated or lower (126):
CPNE3, HADHB, NTRK2, CD7, CCL18, BLVRA, ZNF274, RALA, RPS6, COASY, BFAR, CCL5, CCNC, GH1, PIN1, ABCG1, RSRP1, H2BC8, AASDHPPT, INPP1, DR1, CD207, GNAS, MRPS16, CREBZF,
CDH4, LSR, CYP2D6, BAD, KHDC4, CHI3L1, ARHGDIB, CENPM, PSME2, BTF3, SATB1, CASP2, GPATCH3, CCDC81, ARL6IP1, C2CD2, TFDP1, GOLGB1, CXCR3, CCDC33, UBE3C, ASGR2, SNCA, ATF7IP, PLXND1,
DAXX, ESS2, EPB41L1, ADRB2, DOCK6, DLEC1, CD6, DHRS2, CACNB1, PRKACA, NRSN2, CIB2, MYL9, KNOP1, ASB1, CD86, ARTN, DNPH1, TIMM17B, BACE2, CISD1, CTNND1, ARL4C, BECN1, DCPS,
COPS8, CCHCR1, IGHM, CIRBP, CEP135, RBM15B, OPLAH, ADSS2, TXNL4B, CMPK1, HMGCS1, BCKDHB, EBP, HGF, C6orf62, ABCD1, CHD7, HEBP1, HMGCR, RAI14, AFM, BMAL1, DPY19L2P2, TMCO1, MTCL1,
PIP4K2B, DUSP4, CHD3, DNAJC2, HLTF, FBXL15, EHMT1, DOK4, ARIH2, RAB4A, RETREG2, TPD52L2, KPLCE, ARHGEF18, METRN, CASP3, DCP1A, UFM1, HADH, WASHC4, PYGL, ZNF586, ERBB3, GNG11, WIPI1,
GFI1B
